Organism: Homo sapiens
Source: BioGRID ORCS (part 2 of 3)
Library: GECKO v2 (CRISPRn, knockout, Cas9)
Format: Pool, positive and negative selection
Genes scored: 11780
Analysis: MAGeCK-MLE
Hit criterion: Score.2 (FDR) < 0.05
Study: Gobbi G (2019), PMID 31406246

Hits, continued:
FARP1, CDC20B, TOPBP1, UNC13B, MIR622, MIR4253, MIR4263, LDHA, CZIB, CRAMP1, KLF14, CRYGN, TRIM38, KRTAP5-9, FBXO5, MIR4309, SLC66A3, HAND2, DMRTA2, SAA2, SCML4, PXT1, SORCS3, CEP76, ITIH2,
DCD, TCF25, RBPMS2, MIR4735, PRB2, OR6P1, MIDEAS, OR52N4, DUSP22, SPATA31A1, CNOT8, NDFIP2, MIR3614, WDR5B, AKAP1, C1QC, NOS1, BACH2, DGKG, RAVER2, SERPINB5, UPB1, CXorf38, PTGES2, SERP1,
ITK, USP17L8, IRX5, SCN11A, MIR7150, CYSLTR2, KRTAP26-1, MON1A, LRFN2, SSU72, SYT4, ZNF345, STMN1, OCIAD2, ARSI, MIR208B, FAM234A, PTK2, COL3A1, LSM3, C11orf97, IL4I1, ME1, IGHMBP2, BMF,
FAM163B, ARID1A, DECR2, MIR1286, RNF123, FER1L6, SLC35E2B, CDNF, MAMLD1, DBT, ZNF423, KCNN3, MIR101-1, COL6A5, SPATA45, SIGLEC8, NLRP3, ZNF12, CABP4, NTF3, CTNNBL1, C15orf32, ESRRA, KCNH7, MBD3L2,
PRKACB, TBC1D19, KRTAP12-1, PTPRD, ATF7IP2, MIR8060, OR5H2, MIR5683, COBLL1, TMEM50B, ORAI3, NRK, ARMC5, PLS3, C2orf76, COL13A1, CORO7-PAM16, DDX60L, SERPINA12, DCAF8L1, SLC20A2, SDR39U1, EBNA1BP2, AGR3, PDK3,
CTTNBP2NL, MIR4655, ZNF334, ARL14EP, CEACAM16, METAP1D, CADPS2, CGGBP1, ESX1, CLNK, CDC25C, SELE, MTCP1, TRPV5, ZNF883, ASB15, MIR4720, CLIP1, HPRT1, MIR1537, SC5D, PLA2G10, GPR34, ODF2, OR2H1,
SULT1C3, PPTC7, AGBL5, CAV1, DSE, OR10A7, SNX19, MIR4462, NACC2, SSC4D, H2AC13, MIR4793, IL18R1, PTS, MIR4770, KIAA1671, SEC61A2, DCAF8, S100A11, ORC4, MIR4505, OR8A1, PGAP4, MIR7153, SAMD9L,
ZNF728, AGFG2, OR4C16, ADAM18, RBBP7, MIR548M, STIP1, RSPO1, NGB, MIR29B1, H2AZ2, PENK, KRTAP1-4, SGSM1, SELENOI, ETV5, MIR7848, ARSL, SDC1, JUNB, MMP10, MIR507, MIR513C, ACTR3C, DHRS4L1,
SLC16A1, TNC, PPP1R18, DPY19L1, LMAN1, NLGN1, RCN1, MIR5688, STIM2, MIR3157, CPLX3, MIR369, GHITM, KRTAP1-3, MIR4658, MIR6873, MIR2681, PRX, PCDH1, PSG5, NDRG2, C1orf54, ABAT, KRT77, DYDC1,
MX2, ZSCAN1, KANK3, OR1A2, U2AF1L4, MS4A12, BCKDHA, ZNF665, EIF3C, NME1, KRT34, PITPNM2, SLC13A3, PDIA2, ZNF850, LINC01387, TRIM26, SHISAL2B, ACOT8, CYP19A1, PBX4, OPRD1, GOT1, ABCG4, ZNF571,
WRNIP1, TESC, PARP6, IQCF6, AGTPBP1, WDR81, MORN5, ARL1, VCPIP1, MSX1, VAV2, RCCD1, UFD1, MTUS2, YPEL4, TNFSF18, MRAP2, MIR3918, SNX6, TRIML2, ASCL5, CCDC93, OSTF1, MIR4440, ADSS2,
KCNK16, NEFM, ACTN2, MIR539, PDE6D, MIR6515, UBA7, IQSEC1, RASGRF1, RAPGEF1, NT5DC3, MIR548F1, MB, UBE2S, NBEAL1, MMAB, SELENOT, CFAP45, ALB, CTSZ, MIR4728, CFAP20DC, OSTC, TJP1, PLEC,
DDX25, EML5, LONP2, KREMEN1, MIR4797, MIR4429, OSBPL10, ADGRE3, ECM2, MIR6504, PCGF3, PANX3, BAZ1A, THOC5, MIR762, ARL5B, PRDM10, EDC3, ANXA9, MTRR, NRG3, MIR599, ARFGAP3, SLC19A3, GXYLT1,
CMBL, WDR20, UBE2V2, ABCA4, GPR62, RBKS, CLDN5, PRSS55, MIR8069-1, CCL3, DSG4, RBP7, ANKEF1, NPY1R, SLFN11, CDK5RAP1, GABARAPL2, SLC67A1-AS, CAP1, DMRT3, CCDC85B, PPDPFL, TDRD3, TSPAN32, TAF7L,
CHCHD4, RPP14, SNX14, CAND1, GJA9, BCAR1, EDN1, GNAI2, ARHGEF10L, EPHA8, PLEK2, GYS2, PABIR2, RAB15, DOCK9, OR1J4, TATDN3, MIR4742, CXCL11, MIR3194, SGPL1, MIR6842, CEP72, SYT11, PIMREG,
PATE1, USP48, ADGRG6, CPLX2, SDF2L1, ZCCHC24, TCERG1L, TBX21, KIDINS220, BRCC3, CYP4X1, ABCB9, SLC22A7, PDGFC, H2BC8, RESF1, BRCA1, LRTM2, ZNF581, PARP9, SBSPON, HNRNPC, CARD16, MIR585, ZMAT1,
SEPTIN4, YIPF7, CAPS, SPATS1, BICDL2, PPP1R14D, C16orf96, AMIGO3, MIR1301, NRIP3, MIR944, SLC9B1, INO80B, ITGAM, MIR5579, SYNJ1, TPM1, OR10K2, ZNF80, MIR486-1, CHD8, ANKRD11, TBPL1, MIR4269, CLEC2L,
MORC3, MPZL2, NMT1, NTF4, PDGFRB, CMTM6, SPANXN1, APOBEC3C, ID2, ATP1A2, OTUD3, PGAM5, NAIF1, BPNT2, GTF2IRD1, SF3B1, SPRYD7, NEGR1, PRODH, OPTC, SULF1, MOSPD1, NR4A1, MIR4746, DEFB130A,
WWC1, KTN1, UBD, DPH2, TYMS, VPS33B, AIMP2, INHA, ZNRF2, TCF20, PRSS35, SH2B1, ROPN1L, POU6F2, MIR6852, STON1, OR1M1, GLCE, C11orf65, RPGR, AGBL1, GRM4, MIR5003, ARMC12, MIR4285,
HAAO, CDKN3, DACH2, DNAH7, USP20, NCOA5, RIMBP2, OR2T11, MIR6739, MIR1208, OR51M1, IL2RG, CHRNA9, MIR370, CCNJ, HTR3A, SYT8, LAMB3, KEL, PNPLA6, ZACN, PRUNE2, CNR2, HPGDS, SEC14L3,
RFESD, MACO1, TMEM225B, ANKRD12, CHIC1, OR1B1, CEP83, SLC35D1, TMEM229A, MIR4431, OR52N1, EXOC3-AS1, MIR8057, RRP1, MGAT2, MIR329-1, STX5, AKR1B10, RNASE10, C6orf132, FOXP2, BRINP3, MIR4708, ZBED8L, CDH23,
RASSF9, MIR574, PTCH2, KPNA5, GOLGA8A, HIKESHI, HMGN2, BPIFB2, PYGM, CHST7, OR2V1, NQO2, NIPA1, MCEMP1, CC2D2A, PRR21, LTBP3, CLCN3, TRPC1, ABL2, ACP1, MIR4327, TMEM31, TEX12, MPHOSPH10P1,
MIR5088, TAP1, MTCL1, CDO1, KCTD7, CD3E, TENT4A, WDR53, CXCL17, LIMA1, MXD1, THOC2, KRTAP5-1, LPIN3, P2RY2, GDPD1, ZNF451, ZNF44, C6orf163, C11orf24, ANGPT2, TCEAL3, MIR181B1, LRRIQ4, ITPR2,
UQCC2, MIR548AY, CCR8, IBSP, MIR3663, LINC02907, DAW1, CDX2, RPP25L, BRD4, ENPP2, MIR4292, MIR548H5, DEGS2, NOTCH2, MMP1, PODN, GLYATL3, RICTOR, CKS2, RBM27, P2RY13, DCK, GARNL3, KLHL32,
DNAJC28, SRPK1, CLC, NT5C, PRR18, ELK1, SLC52A1, TRIM36, RRM2, SDR9C7, CSGALNACT2, PPP4R1, SLC35G2, C2, COL8A2, AKR7A3, ZSWIM3, INHBC, SH3BP5L, ARMCX1, OR5B12, MAN2B1, RAB6B, MAST2, MIR6726,
PIGT, MIR1302-10, HIGD1C, RAB5B, MIR3160-1, PF4V1, DCX, MT1M, CAMK2A, ATAD5, TTYH3, RALGAPA2, MINDY1, SCARA3, VAMP5, BTBD8, P2RY8_X, MAGEB16, FAM193A, SUGCT, MIR24-1, MIR4753, CASP3, MPP1, AK1,
RIMS2, SYDE1, GPD1L, ZFYVE1, ARAP1, HGSNAT, MAP3K4, RSPH14, TXNDC16, BRDT, DNAAF9, CCDC126, NAP1L5, TLDC2, AGO1, CATSPERE, COPG2, ZNF207, SHOX2, SLC5A6, ELAC1, ENPP7, FAM25G, FERMT3, PAX2,
HEXB, CNTNAP2, PDE2A, LINC01600, LIMD1, TWF2, RFX3, ATL3, IGFBP3, CXCL1, ITPKC, ABCC3, BAX, MIR32, MIR1275, TRHDE, SHPK, PLPP6, PRM2, MRPL11, KLK15, ENPP3, GPSM3, CCIN, CADPS,
MIR645, OR1D2, PPARD, GBP6, RAMAC, RAP2A, GNG4, TAS1R2, MIR4795, MIR4482, CALCRL, WFDC5, GTF2H5, ALKBH1, LINC02876, FDXACB1, TRIM77, SRPX, ARID5A, ACTL6B, PYCR1, ZNF646, MRI1, PTGIR, PEX11G,
DNMBP, TBX2, MIR126, MIR6766, PIGG, CEACAM21, PRR15L, CIC, GIMAP1, MIR5697, MIR6077, CEP295NL, EIF2AK3, OR2F1, ATP6V1F, CD99_X, STX7, UGT2B28, NUP58, SCAMP1, ATG3, KRTAP22-1, DDX21, SPRR2F, MARCHF6,
PIGA, SLC41A2, LENG9, IDUA, AOPEP, WDR54, ARMCX2, CHRNA1, MIR4523, OR5W2, SSX2, LRTOMT, COL9A2, PROB1, DACT1, CLK2, EMB, CDCA7, SLC2A13, ETS1, ZNF799, TRIB3, AVEN, MIR4297, OR4K13,
GABRR1, CPSF6, CFAP157, S100B, ANKS3, TNFSF10, SPI1, NBPF4, MIR4780, PRDX2, SLC10A1, IDH3B, NKX2-1, SPATA7, POLM, ZFP28, ZNF133, ROPN1, MLIP, DYNAP, ZNF843, PNRC2, MIR21, SCARF2, IZUMO2,
FAM81B, OLFML2A, HSPA1B, SCRG1, S100A10, MIR586, CYP2C18, P2RY6, PCDHGA5, TRIM10, VCX2, CSDC2, ZSCAN22, KIF27, MAGEC1, LAIR1, ZNF644, TPST2, SEC23B, NICN1, RPA1, IL1RAP, ANAPC15, KRTAP9-6, UBE2QL1,
TBX1, RTP1, MIR6806, KRTAP20-1, ADCY5, SPIRE1, MIR874, EGFLAM, NPRL3, OGDH, NKAP, MIR4316, TENT5A, CELA3A, TMEM14A, GIT2, FBXW12, SNX27, FUNDC2, SDC2, TMEM208, USP17L2, SPG11, INTS5, ZNF563,
LYZL2, CHP1, MIR29C, MIR4305, MFAP3, CASTOR2, MTIF3, MIR4644, AGBL3, SLA, MIR3144, RSPH10B, KRTAP13-2, FUZ, IFI35, MMAA, PFDN1, OR13H1, NFE2L1, MIR6729, ZNF141, SURF4, MIR151B, GTF2IRD2B, PARP14,
MYO1H, GNRH1, RXFP4, LRIT3, TFF2, ASB5, TPP1, USP1, APOBEC3H, THAP2, CHRDL2, BYSL, ETNK2, CYP4V2, KIR3DL2, HLA-DQB2, SCAF1, FAM43B, GOLGA2, OR51T1, PLXDC2, MRPS11, OR10V1, SMARCD2, STEAP1,
CDCP2, MIR612, MOSPD3, ZNF3, CCDC3, SYNRG, TMEM171, KRTAP19-4, LPCAT1, SFXN2, OR1K1, HELZ2, MSL3, SRRD, MEIS3, MIR148B, SPRYD3, MIR6841, STXBP5, ACSM3, TMEM106C, MUCL1, MIR1283-2, UNC5A, PPEF1,
SIRT4, MIR6877, IRX2, GPR174, TBL2, ACAD10, PLPPR1, ZNF85, FSCN2, ORAI1, RNASE9, SPATA31A3, POLDIP3, LRRC37A3, AGMO, DDX55, MMP9, MIR6862-1, PLA2G4B, PRKN, ALOXE3, CHUK, B3GALNT2, SLC26A11, MIR5004,
MKLN1, FBXO38, HSPH1, PSMD1, BLOC1S6, SLC28A3, DIP2B, SDK1, VSIG1, KANK1, CD68, MEX3A, CHAC2, RPS6KB2, SAMSN1, ATP1A4, BCAT2, MIR548AR, MIR4785, FAM149B1, ARID3B, HHLA2, FAM47E-STBD1, OR2Z1, LETMD1,
SRSF12, ALPK2, CSN1S1, EFCAB11, PSMA2, SYNJ2, VEGFA, MTMR3, PNPLA2, GMNN, LRCH2, PRMT9, PEX6, MOS, MIR7852, ADAMDEC1, ZNF214, GALNTL6, B3GALT6, SGMS2, ADNP2, ZNF835, CCR5, MIR6812, RNF5,
CAMP, MIR488, RAB3GAP1, DEFB131B, SOX1, H1-6, HLA-DMA, SLC4A7, PHKG2, SLC46A1, IRAK3, SLC25A39, SIRPB2, ATP8A2, OR6B3, RFC5, LIX1, RPP25, KCNK1, LIPK, YTHDF1, MICB, MIR3976, DCLRE1A, PTPRG,
MIR3689D1, IFNG, PHF6, TBC1D8, MIR103A1, RFNG, MIR676, EPB41L3, MYT1L, NXF3, POU3F2, SLPI, NPAS1, RFX2, S100A3, MIR4768, RHBDL2, CFAP46, SPAG6, GPIHBP1, GUCY2D, MIR6816, DENND6B, STARD8, LRRC20,
TAS1R3, H2BC1, PPP1R3D, LTF, VAMP1, NUP42, SCOC, DEGS1, MIR8067, ETV4, ERBB2, L2HGDH, CCDC181, CYBC1, FAM185A, WWP1, ZNF490, THADA, MMUT, MIR3173, OR2L8, ADAT2, PARVB, HLA-DRA, MIR548AA2,
CUEDC2, MIR101-2, OR11L1, MIR3622A, SLC46A2, DOK1, MIR511, TMEFF1, IL17RC, PTPRH, ADHFE1, PLK1, SPATA2L, IMPA1, USP13, MIR4264, RAPGEFL1, CHD1, PRSS46P, MIR2861, AVL9, BRS3, GRAMD2A, F2, TM9SF1,
ZPLD1, TREH, TMUB1, MOSPD2, TLR9, TMUB2, IFNA8, ZNF239, LEKR1, HSPA5, KGD4, BTN2A1, ITGB3BP, KRT20, RAB21, MIR4682, C1R, TLR1, GOLPH3L, SLC10A6, DNAJA1, TAAR8, SNX25, RGS22, FEN1,
ARMC9, NCSTN, TSPOAP1, ENG, PCSK9, EBI3, PCDHGA3, MIR6129, MIR525, TET3, PRY, TUBB1, INKA2, ADM2, C19orf53, PTPRU, HEATR5B, CXCR6, ADAT1, KBTBD2, H4C6, COMMD3, NCF1, RUMY2, MIR6828,
LCE3B, ABCA8, CHRNA4, CEP250, SYCP2, BEND2, P2RY10, KLF12, FOXN2, KCNIP4, MNT, RIMKLA, C10orf90, ELF2, KLC4, WDSUB1, RNF135, JOSD1, OXSM, SLC44A4, MFSD8, NIBAN3, CST4, OR10T2, NFKB1,
CLPS, ABCC11, CIAO2A, NCOA7, NEU1, ZNF786, MIR5787, VTN, ATP5MC2, SIT1, ZSWIM6, TUB, TRIM69, MIR575, URI1, CXCL13, LMCD1, TMEM45A, ARGFX, ENTR1, IP6K3, C11orf42, PAX7, TRMT61A, TMEM165,
MIR3692, PAXIP1, KCNJ15, CD80, VEGFC, SYNE1, SCRN3, STC1, HSPG2, UBE2D4, KIAA2013, CREM, FGF8, OVCH1, PEX11A, GLI3, SDF4, PTK7, TMEM41B, MTRES1, MIR5703, C3orf18, MED15, HNRNPD, MIR8066,
PDCD6IP, LBH, MIR30E, ERP27, PLCH2, CDKN1C, SLC25A28, MIR323A, TMBIM4, RGN, LONRF2, GNAS, KCTD10, TEKTIP1, AP1G1, ZNF585B, GIMD1, MIR1283-1, TRAPPC13, NRCAM, OSBPL1A, BCLAF1, CCDC83, PIK3CD, RPRML,
TBC1D14, RNF216, GBP2, LEPROTL1, B3GAT2, NPAS4, VN1R5, DCLK2, SBDS, MIR3187, FOXJ2, BRPF3, TUBA1A, FMNL2, PITRM1, RPS8, MIR646, SEPTIN8, MIR514A1, FAM216B, UGT3A1, MIR9-2, OR52K2, PHYHIPL, RBM46,
SIX1, DEFB1, C9, EBP, KRTAP5-2, PTGER2, LEFTY2, ABI2, LYSMD1, PODNL1, GPR137, VEPH1, NDUFS4, TNIP2, TAS2R1, HSD17B3, OR2D2, BTBD2, DCBLD1, GATM, NDFIP1, ING5, ZNF200, HACE1, COPS5,
DNAH10, FBXO39, FGF19, TRIL, TBC1D9, MCMDC2, SLCO3A1, FGB, FANCD2, EPB41, DLEC1, FIS1, RCOR1, ZNF517, ATL1, PLEKHA3, PAFAH1B3, PLEK, MIR19B1, CCR9, ALKBH7, FAM107A, FCER2, TMTC3, PIK3IP1,
GNA15, MAGI2, DONSON, PPP1R42, TLE1, USP9Y, TMEM135, RNF103, ZNF700, SQLE, CASP7, HAVCR1, ADCYAP1, PIGV, DNAH14, MIR19B2, RHBDL3, VGLL1, ANKRA2, CUZD1, TRIM33, NSUN7, CKAP2, ANGPT1, MGAT4A,
BTLA, TNFRSF11B, MAPK11, NRG2, ICA1L, IL38, ETFDH, FMNL1, RXFP2, THTPA, NR3C1, EGLN1, THAP4, UBE2H, GPR15LG, POLL, CCDC180, RFPL4B, MED10, CNIH4, JUND, FCRL1, UBE2R2, MIR5197, HAND1,
RBM11, PKP2, IL12A, PLCE1, ARHGEF15, C5orf15, C8orf89, GNPNAT1, SLC12A9, SRPX2, SLC39A8, S100Z, ITGA10, SYMPK, MIR3713, ZNF7, RBM15B, SAR1B, MIR548E, MIR873, KNDC1, NMBR, MIR1284, THSD1, FEZF2,
DGKB, ZNF117, LRIF1, C20orf96, SLAMF7, GP6, B3GNT7, KIAA1958, SH3BP2, KLK3, KATNAL2, DNAAF8, TTF2, CIBAR1, RPH3A, BMAL2, ELOVL6, NUDT11, ERVW-1, TOB2, DENND5A, IL1A, LYLDT1, GJB2, HOXD10,
SYCP2L, MLLT3, GNB4, CARF, PCNX2, MIR1827, HAGH, GFRA2, CNGA3, KHK, MIR3668, ZMYND15, CAPN12, TCF3, SECISBP2, MYCN, TARDBP, ALX3, CEP41, NAP1L4, MIR6857, ADAMTS12, MIR3916, MIR152, NKD2,
MIR6859-2, CRISP3, ZNF668, BAHCC1, UMOD, TMPRSS15, FAM81A, TBCEL, MIR2116, CHTF18, ARK2C, H2AC20, LRRC19, SPATA13, SCAI, PSIP1, CLVS1, CREBL2, GRIK1, KCNK12, ZNF670, RPS25, CCDC33, ANXA3, MIR563,
GGTLC1, VCAM1, MAGED4, TMEM273, ICAM2, RD3L, OLFM2, SMCR9, DGUOK, GALM, SLITRK4, UPF2, TRPM8, MIR4476, APBB1IP, EPM2A, PIWIL3, ERCC8, HGC6.3, ZNF439, ARHGEF2, IL17C, IRX3, GGPS1, CACNA2D2,
CX3CL1, MIR4651, FAM133A, TRIM8, NACAD, HNRNPA3, ZDHHC12, BRWD3, ATG14, BMP7, PICALM, LCE2B, ZNF706, CYTH2, OR9Q1, PWWP2A, WDR91, PRG3, LNPEP, RASA2, POC1B, CENPQ, KANK2, OR5P3, SP5,
NMNAT2, RNF25, GAL3ST4, NSD1, CD46, KLHL27, MOSMO, FBLN1, LYSMD4, BEX5, HBA1, GNG5, ASB14, EPHA5, LGALS13, NIP7, MAPK12, ACVRL1, CYP2F1, POU2AF2, VPS37B, TTBK2, SNCA, UNC5CL, NOC3L,
IKZF2, NKIRAS1, DENND3, KIT, KMT2B, PALM3, CCDC17, TUBA8, PROCA1, CLCNKB, TRAPPC2, GUCY1A1, RAB31, PCMTD2, MRPL43, FASTKD1, MBOAT2, BFSP2, TAS2R13, SCN2B, CCDC159, AXIN2, PCOTH, MIR3937, YRDC,
ATP6AP2, TMEM219, C12orf76, OR52M1, FLI1, WDR25, RGMA, MIR215, CRBN, PAMR1, TCN1, OBP2B, CCDC138, ID4, DBX2, SLC2A8, MIR6758, FOXR1, BCL2, SFXN3, EGFR, REL, SETX, C21orf58, FANCE,
JMY, CLCA2, MIR4481, TMEM129, KBTBD13, KCTD14, ILDR2, PTGES3L, HSPA4, PRXL2B, KLHL7, CRLS1, SLC2A14, PAEP, CD163, WSCD2, PRDM8, SDHAF4, EXPH5, APTX, SFPQ, ARX, VDAC3, MIR4465, CPT1B,
TRPM7, APOOL, ZBTB7C, C8orf58, MTX1, COL7A1, EVA1A, C22orf46P, ISLR2, CCDC54, SMIM15, PNKD, MIR4492, DLK1, DMRT2, MIR3161, PPP1R17, RGS4, C4BPB, DPP8, MIR4634, MIR1306, LRCOL1, TMEM86B, NUDT4,
SLK, DNAJA2, TACR1, MIR6760, JPT2, ITGB8, CFAP47, CFAP95, CCDC140, HTRA1, LINC02906, TXNDC17, ARSK, MIR6716, PDPN, FSBP, TTLL2, MIR449A, TCF19, UST, DNPEP, HTN1, GRIA2, OR5AS1, THUMPD3,
MS4A3, KIAA0232, LAYN, ICAM4, GPR179, SLC35A2, RFFL, ZNF121, TIGD7, UBQLN2, S100A8, PRSS1, MIR6071, SLC23A1, DLG3, RABL3, SV2C, FAM222B, SRR, MIR3201, CEP89, OR7A17, SYP, BAIAP3, KRTAP3-2,
TRMT9B, OTOL1, ECE1, PTPRJ, MIR4704, KLHL28, TMEM247, SSMEM1, HERPUD1, NLE1, PFKFB4, MIR4798, ZNF770, CPT1A, FOXN4, PTK6, GRID1, FNBP1L, HIC2, PMEPA1, SMIM19, SNHG32, BCL7B, HDAC10, MAP3K20,
FCGR2B, GLB1L3, HRK, ARSB, MMP13, PRAMEF8, TNFRSF1A, LIPG, FSD1L, ZBTB16, RAET1L, ZNF677, ATG5, THRB, SLC16A3, MIR3689A, POLR2K, ZNF669, FOXO1, ZDHHC21, ZNF502, KIAA0408, KCNJ14, MIR4714, BID,
OR5F1, LEMD1, AIFM3, KRTAP3-3, GNGT2, RUBCNL, DOCK2, WFDC12, H4C2, NLRP11, MIR764, IL33, KCTD1, MIR548AC, MAP3K8, MIR4750, OXTR, AP5B1, EFL1, HSPB3, CCDC178, SEH1L, RYBP, CRTAC1, PLEKHG7,
MORF4L1, PANK3, BTBD9, RCAN1, NAT1, PCSK7, SLC39A12, DQX1, LINC02908, ATP5PO, ADCYAP1R1, OR6Y1, MIR516A1, NKIRAS2, SH3BGR, MMP11, CITED2, OLR1, CH25H, APOL6, EXTL3, PRAMEF2, ESRP1, MIR4660, APOBR,
PDLIM2, KIAA0930, PUS7, EMILIN1, ST8SIA6, SLC9A9, EDNRA, SLC6A13, ADGRB2, EIF4EBP2, RASL10A, SPATA46, PRELID1, PLAAT4, TRAK1, KRTAP1-5, CDK5R2, PHLDA3, CIPC, NUTM2F, MAP2K3, MIR124-1, CIART, ANGPTL4, UBN1,
TUBGCP5, TAB3, MSANTD1, LY6D, RAB9B, SLC60A2, ARHGEF38, COLGALT2, SCT, TIAM1, DYNLT5, DEFB135, ZNF875, USP9X, SRPK3, FAM241B, TFG, MYRIP, MIR4475, LTBP1, SPOCK3, DHRS7B, TESMIN, EPHA10, PIP4P2,
PEX7, KRR1, ATP5MC3, MIR4445, AVPR1B, ENTREP3, PDC, KIAA1143, CYP4Z1, GCOM1, ABCB8, GARIN2, OR8U1, HERC2, WBP1L, TXN, LPAR2, A4GNT, PSPC1, CEACAM3, CFAP36, MIR3137, MIR3152, PTAR1, POLR1D,
MIR4537, PYGO2, C6orf52, MAPK8, TFPI, DDI1, SYTL4, CABS1, INO80D, NXPE4, PIWIL1, HVCN1, NHERF2, RGS20, MAGEB5, PSMD13, SKAP1, PECAM1, PRPS2, XYLT1, MISO1, SPATA31H1, MIR758, MIR1307, CCDC116,
ATG4B, ZFAT, MLC1, MIR4513, TMLHE, CYP11B1, ABCA12, TSG101, CCDC172, OLAH, CACNA1A, TMEM191B, POTEF, APOE, SPIB, VRK2, MIR8059, GSTM4, APLP2, CYB5R5, NDST1, GTF2E1, PEX16, COL5A2, PEX19,
PRKAG1, NELL1, MTMR6, CCDC137, ABHD1, CSH1, ZMYND12, CD86, DNAH6, C6orf58, CACNA1D, SPATA9, CEP68, PCDHGC5, RNF2, GSTCD, H4C8, CDC37L1, AFP, DNAJA4, BTBD18, MECOM, SPAG16, ANP32A, SH2D1B,
SPATA24, DYNC1I1, HECW2, BATF3, CYP27A1, MIR5707, OC90, NIPSNAP2, MIR648, GSTM5, PPIH, MAB21L1, FOXD4L4, MIR33A, MIR96, MMP12, EVI2A, SETD4, THEMIS2, DIO2, RDH11, UNC79, ZBTB10, SERPINI2, IQCH,
OR5D18, RIPK2, KCNS1, GORASP1, ASIC2, MIR7162, PLA2G3, THYN1, MIR216A, HGH1, MIR551B, ABCC4, HBE1, TFDP2, COX4I1, MIR10A, CASP4, SPMIP5, STXBP4, ZDHHC20, SPNS3, PRG4, FUNDC1, RBMX, POLR2I,
ZNF140, NBAS, DCUN1D3, ACOX1, CDKL5, C1orf198, HHIPL1, OR2G3, IGFBP5, PKHD1, YPEL1, SLC9A2, DNASE1L3, DEFB108B, ANKRD30B, DGKQ, TMEM184A, NKAIN2, CFAP161, TTC32, KIF18A, ROR1, MIR6811, PTGR2, PCYOX1L,
KCNT1, MIRLET7A1, WFDC9, MTERF2, CAMSAP2, PIF1, PNMA2, STPG4, RPAP3, CD34, FCRLA, PARD6G, OR5H6, SCRIB, TLCD4, ZC3H12C, PDHX, ENTPD2, HYAL2, THEMIS, CD163L1, ODAD4, ICE1, PLD6, SCML2,
MIR4427, IQCN, TMEM42, GNAT3, SLC17A7, ZNF395, RPL7A, DHCR7, MIR3606, DMBX1, PAQR6, IZUMO4, SLC3A2, MIR3130-1, MIR7856, CYB5A, SPACA5, VSIG2, FAHD2B, ARID1B, MAB21L4, NF1, SPATA33, VSTM5, MIR526B,
GDF5, TMEM214, PHYHD1, LYPLA1, BET1, CRYGS, MRGPRX2, DPH5, JPH3, GPR108, LEFTY1, TRIM7, RTP2, SYAP1, MIR1202, FLG2, RTN4, BRAF, SPATA8, RBPMS, NFASC, CALM2, ANKRD50, EPN2, RBM45,
CDH24, OPALIN, GTF2F2, DNAJC18, NINJ2, MOGAT1, WDR41, CTH, PCBD2, GLG1, FBXO47, ASIP, OR2H2, ZNF653, RAI2, MIR196A2, HAPLN1, RAB1B, TBC1D32, DKK2, SEMA3E, FDXR, FAM43A, CRISPLD1, APOC4,
SLC35E4, MIR187, COLEC11, RBCK1, FAM157A, CCNO, MIR548X2, MIR3168, MIR638, ADSS1, SPATA31A6, CBY3, TSHZ3, DZIP1L, MIR627, IGF1, CATSPERG, HLCS, SLC44A5, PSEN2, MGAT3, MAGEA4, DPY30, MIR1909, SP4,
CXADR, FAM25A, DAO, MMP3, XPO6, LOXL4, PNRC1, NRXN1, HNRNPH3, MIR4439, HOOK3, RASAL1, KRTAP9-7, MIR1912, NR2C1, MAGEB1, MIR1200, NECAB1, NOS3, SRSF3, SH2D7, NR1I3, GLRX, C9orf85, MIR6715A,
TAFA4, SOD3, LRP12, TNF, GSTA3, BAIAP2L2, MIR3972, MECP2, PLIN2, POLE4, LRRC37A, GSTM1, MIR3919, SYBU, PSMD14, UBE3C, MIR1269B, MARF1, REM2, LDLRAD3, USP5, CRKL, PRSS38, CD248, SYTL3,
VAPA, FMO5, CEP170, ACACB, PHRF1, EXTL2, ACSF3, RALGDS, CNTD1, MIR1288, GNAZ, HYAL1, NPSR1, MIR544A, MKS1, TTLL1, MIR941-2, CCDC175, TMEM156, LSMEM2, RAC2, NRTN, C1orf52, CD164L2, SLC8A1,
MANEA, ZBTB26, MIR8068, MIR4686, DGLUCY, MIR4747, PGLYRP3, MIR4724, ZNF546, EFCAB12, MDM4, TFCP2, ZC3H7B, TLX1, LRP6, ARL5C, TSPAN7, ZNF10, NOXRED1, OR10K1, FSD2, MIR136, GOLGA4, CABLES2, KY,
MAGEA11, MAP3K11, FBXO8, BLTP3B, VSIG8, KCNK7, FAH, TEX29, S100A16, SYNPR, IL1RAPL2, RFXANK, ZNF519, LRRC45, HMGN4, TMEM102, PCDHB12, ZNF37A, TNFSF4, GJA4, CLDN15, SPDL1, ALPP, SMAP2, CD22,
MIR4657, PRRX1, KLK14, AAAS, ZNF790, OR8I2, MFRP, CIDEC, RPA3, USP6, GPNMB, SMPD3, GGA2, RPL18, FOXE1, E2F8, ZNF536, ELOA2, KDF1, CFHR4, FAM120A, VAMP2, ZNF561, RBMX2, ABCD2,
PDZRN3, TEX13B, MPV17, KRTAP2-3, CHML, XPNPEP2, CLEC5A, MIR6894, SOCS4, MXD3, DIPK1C, GDNF, DLX5, ANKAR, MED6, AMPD2, ZNF576, POC1A, CORO2A, PRH2, ZNF830, MIR1262, FBXW10, PLIN4, MIR208A,
CD3D, TRIM49, SUSD4, INVS, PDIA4, KLC3, DDI2, RPLP0, DCUN1D5, SMYD3, DET1, YDJC, KIF17, MIR133A1, NARF, FBP1, SLCO2B1, DACT2, MIR513B, TOPORS, ESPL1, MYL6, MIR421, LACRT, GLMP,
REEP6, SLC25A15, DIPK1A, LGALS9B, LCE2A, ETV3, GASK1B, ANKRD49, CEACAM6, NQO1, SYN2, MIR595, ZNF680, MIR4424, CDC73, PTPN20, MOCS1, TDRKH, IGFBP4, CEP43, GABRA6, CCNB3, CELSR2, APOBEC2, KDM4E,
MIR5007, GPS2, CDCP1, VAT1L, DCAF17, SLC16A9, TMEM147, URB2, TMPRSS7, DMWD, LEPR, FAM168B, ASGR2, SAXO1, ADAMTS5, PROS1, FSIP1, OR12D3, TRAPPC12, CHN2, SDC4, SRPRA, ACP5, CLBA1, RPS4X,
GCNT4, PHF3, JAKMIP3, MMP25, BABAM1, MIR380, ARHGAP12, CYP1A2, KRT72, GABRD, AP4B1, HSF1, CYP4F11, SULT1A2, KBTBD6, BCAR3, CDCA2, AGAP3, ATP5MC1, MIR1276, OR8J1, MIR302C, COX5B, MIRLET7A2, PMM1,
OR2L13, AMOTL1, CEP112, ZNF625, CAPZA3, JAM2, RNASE8, CLPTM1L, PRKRA, ZNF496, DZIP1, LINC02898, F3, STK24, MIR146A, HMOX1, CBS, MAGEB10, MIR4536-1, ZNF534, CALHM1, ITGAE, OTOR, PSAP, MARCHF8,
MIR6845, TMEM140, TRABD2A, DNASE2, ZFYVE21, PURB, RPL13, PPM1H, CGNL1, GSDMD, PC, MRPS27, SPIDR, PPARGC1B, MIR320C1, LINC01599, DSCAM, ITLN2, MIR182, EPGN, HS2ST1, SH3D19, ZSCAN30, BPIFA3, NME8,
MIA, TXNDC15, DUOX2, NCR1, UBXN11, STAG3, TMEM201, CNNM2, TUFT1, MIR6833, TFAP2C, STPG1, ZNF837, DMRTC2, MRPL36, CYP7B1, SEZ6L, UFC1, CHPF, GSTT1, LTB4R, ABTB1, WNT6, SLC38A8, RIN2,
CCDC71, MIR145, TBC1D8B, CNPY1, HMCN1, ANTXR2, TCF12, PSMD10, C5orf52, KRTAP5-6, MIR3165, CHKA, ZNF319, DMRTC1B, KLRF2, TNK1, TMCC3, VNN1, PTPRN, ANKRD2, FRMD1, CARMIL1, KAT6B, FAM170A, AFF1,
MIR4522, MAGEA2, MIR5194, SIRT2, CAMK1G, GPKOW, KRTAP8-1, SPAM1, MIR6125, C19orf25, BFAR, DUOXA2, KCNMA1, PTMS, FOSL2, MIR665, DUSP15, NDP, GHRH, RERGL, MAS1, DAAM2, SCRT1, IFITM10, MS4A6E,
TMEM33, ADNP, SLC39A4, TSPO2, ZNF317, SSR3, MIR4325, TNFRSF8, MIR3684, DLD, XAGE1A, BLOC1S1, MIR134, ACTG2, FRRS1, VPS36, SLC7A3, GREB1L, DEFB4B, ALPI, PCBP4, MIR4715, TMCC1, MIR199A2, STARD3NL,
RUMY4, GLYR1, ACAP3, ZMAT5, COMMD1, PGM2, FGF12, IQCB1, CORO1C, GM2A, ROMO1, TCEANC, KALRN, MIR643, OR4F17, DNASE1, USHBP1, FRMD8, TSLIG3A, PSTPIP1, SHISAL1, CAMK2B, RTL4, PARK7, F5,
HOXB8, DAG1, F7, MIR450A2, PLEKHH1, PAIP2, AKIRIN1, PHC1, CASP12, UBE2Q1, CEP20, CLTRN, TFB1M, MIR107, EIF4B, IZUMO1, H2BW1, LRRC41, POM121, SPDYE4, ZNF84, C1QB, MIR548AS, MIR138-1, PCDH11X,
CHODL, ZBTB33, MYB, PLSCR1, SPSB4, FAT2, HOXA7, SPPL2A, MIR3973, ZNF705A, CA4, MIR6130, PIK3C2A, RTL3, MIR6730, PPM1M, LAMA3, SNAP91, HOXA5, ABCD4, MTHFSD, CYC1, CKMT2, UPK3B, PES1,
TNMD, PRDM4, SORD, TSTD1, SIPA1L3, BEX3, MIR5687, ZNF462, DPPA2, CCDC152, TRIP12, SMIM14, MIR448, PRKG2, PLAC9, PPP2CB, RNF185, COX7B2, SERPINA9, MIR4801, APOBEC3F, H3-3A, MIR503, ZCCHC8, DCN,
GNG3, IGFBP6, CHURC1, HES6, TLL2, CDY1, TTC24, ANKRD34C, MCPH1, IFT46, TMEM187, JAK1, JAM3, NXPE3, MIR651, SSX1, SELENBP1, IFNA14, TACR3, SUPT3H, MIR4501, PRPSAP2, CDHR4, LHFPL7, MIR548Y,
SMIM7, NFAT5, TM4SF19, PLLP, MIR4641, DAZAP2, ACOT13, QNG1, SEC11A, KDM4B, MIR516A2, IFI27L2, HRAS, ZFP36L2, MIR331, ITGA2B, GZF1, TMEM8B, ZFYVE27, POGZ, MKKS, ZNF891, C1QTNF8, FLVCR1, UTP23,
PLIN3, RBM34, PYCR3, CD27, TSC22D4, OR10S1, IFT27, PHOSPHO2, SLC24A1, IFIT1B, MIR92A1, TARM1, NACC1, IL6ST, MIR1587, LEO1, SEPTIN3, BBOX1, MIR4468, IL20RB, KRT14, HOATZ, PNMA8B, MTMR2, HTR2B,
PLEKHA1, AP2A1, TGIF2LX, SLC2A6, PIRT, TRIM24, MIR1269A, USP32, ALG6, PIGB, MIR4737, NIPAL3, ZFP30, PON1, IFNA17, PSORS1C2, HENMT1, GOLGA6L10, DHX29, ABCA1, CSE1L, GNPTG, IKBIP, CAMK2N1, NOXO1,
CYP39A1, TPRG1, MIR491, COMMD7, POLR3GL, QRFPR, PLAAT5, MIR618, RBM14-RBM4, RNF150, FLT3, MIR3147, RNF157, TLR7, MIR4781, TAS2R43, KPNA6, CERS1, C7orf57, MIR5010, MIR4716, RNLS, KNG1, ARMC2, COL2A1,
OTUD6A, NKAPD1, PSMC2, FUBP3, EYA1, STRA13, DYNLT4, LINC03122, CCER1, SLFN12L, BCL2L14, CCZ1B, FAM217A, RD3, FKBP7, C3orf70, MIR6753, MIR372, KYNU, CETN3, SNRPG, CSTF2, ACSM6, GEMIN8, SOCS5,
MS4A1, PAX6, EMP3, CEP70, ENDOD1, RGS1, SPINK7, GP2, MIR424, KMO, LRRC27, ATG101, BLOC1S5, AOC1, ARL3, MIR3941, KCTD9, ADGRF4, NDUFAF2, MS4A6A, LAMA5, MAP3K7, LRRC28, MIR3662, TECPR2,
H2BC7, SOCS2, XPNPEP1, POF1B, MIR378D1, PRDM14, ACTR2, TEX47, DEDD2, VWA3A, MIR4761, DENND5B, ZNF569, ZNF185, CTNNBIP1, ATP5MG, OMA1, MIR6786, KRTAP1-1, AIM2, CCL8, ATMIN, RASSF6, CCDC78, KCNE5,
PPM1K, WDR89, ACTR3B, AP4S1, AGMAT, NR5A1, OMD, PLA2G4A, NLN, CNP, TGIF1, EPS8L2, RABGAP1, ZBTB43, SLC25A52, TEP1, DAZ1, GRB10, HEPACAM2, ZDHHC17, MAGEH1, PMP2, SEC14L6, CSNK1A1L, TNS4,
TSC22D1, TSHB, IRF8, TBKBP1, MIR3156-3, MPP4, UTF1, PEX2, TACR2, RASGRF2, TMT1B, DNASE1L2, APRG1, PHACTR2, OVGP1, MIR143, ASCC1, FGF16, STYX, MIR7152, SETDB1, C9orf43, MIR6743, FGFR2, ANKRD52,
MIR6830, MIR3960, DENND11, DYM, HPCA, MYL1, MED25, EPCAM, IPO8, LDB1, MZB1, SCAF11, MIR378H, MLEC, MPP7, EPS8L1, MIR15B, GPR176, SHOC1, KRTAP9-8, CSPG4, WASHC5, SEMG2, H3C6, LGALS14,
ZC3H11D, STARD5, OR2T29, TACC3, PRB4, NAA40, ANKRD1, TFE3, POU5F1B, TMPRSS11F, RFX6, DCTN4, OR1I1, HLA-G, MIR510, YIF1A, MSL2, FAM107B, SSX3, MIR6825, SYT1, MIR664B, QKI, CYP24A1, MIR6818,
FAM169A, IFNAR2, WFDC11, ANXA2, RBMY1B, MAGEE2, ZNF599, LCE2C, EMG1, IFNA7, C1orf162, PITPNM1, CLK1, NXPH1, MYL10, RHEBL1, TIGIT, LAMA1, HAS1, CCNT2, ZNF785, UCN2, MBD3L1, RAB11A, PIK3R1,
FOXRED2, FAM131C, RGPD4, MIR4483, ANKRD11-AS2, GNMT, RUNDC3B, HSD17B14, DYNLT2B, TAB2, EXOC5, MTFR1L, RNF8, SLC2A4RG, TCF15, CNIH1, FBXO46, ASCC2, MUL1, TFR2, VPS37D, LENG1, GSE1, MIR5739, TGFB2,
DEFB106A, OR8K1, HYKK, ADAD1, SEC14L2, PLCXD2, MIR301A, LRRC10, EVL, ZFP62, MIR6851, ACKR2, EPS15, RMND1, CISD3, GZMB, DIABLO, RNF225, SLC40A1, TMEM260, ZNF229, NPPB, SLC25A27, GLT1D1, DEPDC5,
SLC27A2, CILK1, ADK, MIR129-1, MIR1292, PFKM, PTPN12, FOXQ1, SYCP1, KLHL9, KIF19, KCNH4, KCNJ3, TRMT2B, KRABD2, GORAB, SPSB1, PADI4, KRTAP6-3, AMIGO1, C1RL, ADAMTS19, VPS37A, KRTAP10-9, PRLHR,
MLXIP, MIR3180-4, FBXO9, XBP1, FDX1, KCNJ2, LARGE1, ACBD5, POU5F2, CFP, TGFA, ADA2, SLC2A3, EID3, CRTAP, SEC61G, EZR, MMP21, IGSF11, MARCHF9, MRC2, TMEM154, RAPSN, CDH12, DEFB128,
SQOR, CCDC120, MIR4278, MIR660, GRAMD1A, PROK2, BEX2, GPR25, MIR711, LY6G6D, GLB1L, MIR4528, ARHGEF5, BTN3A1, ADH1B, TRAIP, DHRS3, LAMA4, ZNF48, PCCA, NOVA1, RILPL2, FOXK1, CAMKK1, RCHY1,
RASA4B, PHKB, MACIR, C22orf15, TMEM243, SMIM1, TSNARE1, LRRC3C, PTDSS1, FAM157B, MIR5590, PRDM9, WFDC10A, PLEKHH3, NDRG1, IRF5, ASTL, MIR891B, SPDYC, C22orf31, C1orf115, BTBD17, SCNN1A, ARL13A, TRAM1L1,
PM20D2, CCZ1, SLC34A1, TATDN1, MTSS2, CTLA4, MIR502, MMP24, SP3, DST, OR51A7, KLF17, CD180, NOD2, ST14, MIR4802, TMEM63C, GAB2, MIR1911, MIR567, MIR6747, DCAF4, DDHD2, LONRF1, PCP4L1,
SELENOH, CLCN1, NUDCD3, NR0B1, GNA11, LRRC3B, ELMOD3, COL15A1, LANCL1, TMED1, AK8, CD3G, TTN, PI15, GLYAT, TMEM253, NRXN2, RAB39B, FOXP3, LRRCC1, TIGD6, GPAT3, KDM7A, ARFGEF2, OAZ1,
MIR1538, OR1C1, MCTS1, DNAAF5, PKHD1L1, PANX2, CCDC28A, OR11H1, TLR2, ADGRA3, PDCD6, ECPAS, OXLD1, STRC, DHX40, IGFBP2, CRH, IQCC, TCF23, MIR4764, ISOC1, MS4A14, KIR3DL1, HBM, CDCA7L,
NRG4, ABHD5, ILKAP, MIR548AG1, CYP11A1, APPBP2, MIR6834, TSPY3, NR2C2, DUSP13B, OR9G1, GLOD4, SHISA3, LYPLAL1, FBXO10, NUP98, U2AF2, MAFF, TCEAL4, CCDC167, PRODH2, HERC6, HPDL, B3GALNT1, PGBD2,
CAMK4, BECN1, ERP44, LHPP, ASPM, VN1R4, CASP10, LAIR2, IFT20, GFRAL, KRT78, MDGA2, TMEM256, BMP15, SPRR2A, ADAMTSL1, IL27, TSLP, TTPAL, CDK16, MIR3691, MIR4727, GPC4, GAD1, IL4R,
ETV6, RCAN2, DOP1B, MEP1B, MIR299, MIR6764, MIR1205, TRIM40, EP300, TNNT2, CDKN2AIP, CDKN2D, GYPB, CHST2, ARHGAP31, MGST1, ADRA2C, NR1I2, GPR27, CCDC90B, MINDY3, OR6C6, MIR4326, DEFB112, MIR3146,
SIGLEC6, TTC3, AP1M1, TMCC2, ZNF431, CDHR2, SLC25A48, NUP93, MRTFA, ARHGAP23, PTH1R, PCDHA8, MAMDC2, TOP2B, TMEM9, TRMO, MIR6835, SMR3A, EIF3L, SLC51B, NKRF, UGGT1, LSS, FXR2, TPD52L2,
GRM5, TYR, HTR2A, CAPN9, PKIG, FOXO4, IL17RE, MOB3C, TIPE1, TIMM17A, CIMAP3, GPC2, WDR31, GPRIN2, MICOS13, EPHX1, STX19, LGI1, MIR6501, CBX4, PLCD3, TMEM123, NEO1, SEC24B, C3orf22,
COX8A, LRP11, TSGA10IP, MAMSTR, ACAD9, MIR548I1, TMEM213, HEBP2, JADE2, SORL1, GTSF1, ZNF773, MIR302F, ARPIN, RIOK3, F11, MAP4K3, PLAC8, CTDSPL, MAFB, TLCD1, RBM18, NDUFA8, AURKC, TRAF6,
ABCB6, CALR3, MMADHC, LRP3, PSG8, TRIM4, PLA2G2F, MBP, SLC1A1, GAB3, NRROS, MIR4255, LILRB5, MAGIX, ZNF280D, MIR7844, NSG1, GSPT2, SLC25A42, LIN54, GTPBP2, MIR582, ETFA, OCM, GPT,
HDAC8, TCHHL1, SCN3B, MIR7704, ZFC3H1, AZU1, CPA2, TASP1, MIR1302-6, CD6, TSPY1, NUDT18, MIR17, ASTE1, CENPS-CORT, ANP32E, PTOV1, MIR3169, FRRS1L, BCL9L, MIR548Q, LINC01750, NXF2, CEP131, FAT4,
TICAM2, OR4X2, C11orf86, ATP6V1E1, LMOD1, TMEM278, MIR411, IER5, RNF7, RHBDF2, ATP23, CUX2, ZNF385D, TEX55, NUP35, IL17REL, ZAR1, DDB2, UHRF2, KCTD12, SIX3, FCRL5, RBPJ, FBXW11, SCN3A,
NFKBIA, CLEC4A, PTPRO, POLE, SCAMP4, RGPD3, IGF2BP3, VCF2, ZSCAN31, VIP, OR1F1, UPRT, CSN3, NACA2, BMP8B, MIR6505, SPINK9, ACTA2, ATXN7L2, CNOT6, NFYC, CAAP1, STK38L, ZNF781, BCAP29,
JAKMIP1, FAT1, TARS3, LEAP2, RIMOC1, METAP2, RASSF5, MED1, SNX12, HDDC2, CCNI2, MIR3136, FDX2, TIMELESS, ISG15, CAPN2, OR7A10, MYD88, LETM2, TM9SF3, SUSD5, EIF4E1B, MIR548AD, ALKBH5, MIR99A,
DELE1, MYOM2, IL6, OGA, KLHL34, RASSF4, CYTH4, CCDC68, MACC1, COG6, RPL34, TAF13, SERF1A, CYP2A6, NTM, LAPTM4A, TBX3, RDH10, SPINT2, HSD11B1, MAS1L, UBLCP1, CRTC1, DEFB118, PLEKHA4,
NAXD, MIR6134, CPB1, MAFK, MIR4449, TMEM81, MAGEB4, EXOSC3, SPIN2A, FGFBP1, TMEM221, KRTAP11-1, TMEM25, IDNK, MGAT4C, S100A2, DDIT4L, GPR15, CDIPT, MIR6740, CLCNKA, PTER, BEST3, RAVER1, KRTAP24-1,
SPOCK1, FAM229A, AZGP1, GPR152, PGRMC1, CCDC169-SOHLH2, MMP27, CT47B1, DTNA, FMN1, TOMM6, OR5AK2, PELI2, UBQLN1, NSUN4, SHISA7, ABHD11, GALR1, PALM2AKAP2, ALDH1L2, BTNL8, MIR6078, ZNF492, MIR6731, PRKAR1B,
SLC10A2, KCNA10, AMER1, MIR1976, SLC6A2, CCRL2, NUDT6, ASAH2, MIR4674, ENOPH1, GRXCR2, BDKRB2, NDUFAF4, LUZP2, UMPS, H2AC21, SHROOM3, SLC35D2, VCF1, FASTKD3, DOCK3, CAV3, ZNF415, MFSD2B, SLC22A11,
C10orf53, BLNK, PLCG1, MIR3685, SYNDIG1L, MIR4312, CERKL, PTGER4, MTSS1, TSHZ2, KPRP, PPP2R5A, TTC9C, FAM177A1, RBL2, TBC1D2B, MIR9-1HG, CTAG1A, RFX7, ZNF526, CYCS, LATS1, COL4A4, ZNF596, SURF2,
WNT10A, B9D1, LPIN2, KLRD1, STK31, GAREM1, EXOC6B, CFAP44, HUNK, MIR508, DCPH1, CSN2, GJA3, HOXA3, H3C12, ABCC1, MIR548V, SLC14A1, SACS, RPS7, GAGE12J, GDE1, HSF5, MIR4693, GLRA1,
MIR2392, MIR1-1, SNRNP27, MIR1343, LRIG3, RAB26, ODAD1, SLC38A12, COL9A3, PPP4R3A, MIR548F2, MIR1255A, CEACAM19, MAP1LC3B2, LDHAL6A, TEX261, MYO1C, OR2J3, P4HA3, TACSTD2, HAUS3, MIR3192, MIR577, MIR3065, CLGN,
LIN9, FN3KRP, MIR4280, CALR, ZNF506, MIR20B, KLRC4-KLRK1, KCNC4, HOXD1, MT1A, CTSW, OR4D5, LILRA2, DDTL, CERK, PYCR2, IL36R, TRIM15, TAS2R7, POLK, CFAP144, CNOT7, MIR6738, CDRT15, SOFU1,
POTEC, ZNF227, EPHA7, STARD3, MYMK, BIRC7, SLC25A21, ZNF582, GPRASP2, OTOA, SASH3, TDRD6, SCGB1A1, MED13L, GOLM2, PWP1, TIPRL, ARL6IP5, AFG1L, ZNF740, POPDC3, STRA8, QTMAN, B4GALNT1, ACTR10,
CCDC87, SPDYE6, ITGA6, ADAM17, ESRP2, TMEM131, FUT4, JPH4, MIR30B, DYNC2H1, CCL20, SMURF2, ACOT11, RAD51C, MIR3150A, ANKS6, IFNLR1, IL12B, ESD, USO1, SCN5A, GSG1, JMJD7, OTOF, SRSF11,
SPIN3, MANSC1, WDTC1, OGDHL, LINC02694, SLFNL1, EFNB1, SPTBN5, CBR3, MEGF8, SCYL3, SWT1, PHLDB1, MPL, OR1L8, CHGB, NFATC3, NEMP1, SGPP1, SLC10A3, SLC47A2, FBN1, MIR6843, MRTFB, NADK2,
MIR6820, MIR493, KASH5, ALDH8A1, CCL5, ART4, BUB1, KIF25, MCOLN2, MIR378G, MEIOC, MYH10, FBH1, NINJ1, RAB40B, GHRL, SPACDR, ASB8, SMYD2, GUCA1B, ZFP42, SYCE1, GPATCH2, MIR3660, RTL8A,
GMIP, RAG2, TRARG1, BTF3, PTGFR, CCDC85A, CCDC148, NEIL2, EIF2AK1, MIR1268A, KIFAP3, IQGAP3, LRRC32, PPP2R3A, OR5H15, CBX2, DPP4, ZNF286A, LRMDA, LGALS8, SERINC3, HMGXB4, COL22A1, CCL22, IFT172,
MIR483, DIRAS3, LRFN4, DCUN1D4, GLUL, C11orf87, YAP1, UNC80, ALDH3A1, ARF5, TPCN1, MIR555, AJAP1, HYLS1, TMEM60, GMPPA, CBX8, ANGPTL2, SFTPA1, LBP, KCNIP3, OR8B2, SLC25A22, ABHD3, HLA-A,
PCDHB9, FLOT2, PLAAT2, PIP4K2A, SH3GLB1, MIR371A, ZNF610, REST, MOB1B, CHRNB2, MAP1A, KRTAP4-5, BEST1, RSPH10B2, COL14A1, ZNF593, PNMA6A, PRR34, GOT1L1, DOCK1, PTH, C4orf51, GSTA5, NNT, LAMC3,
DENND6A, STAB2, RNF215, SLC24A2, TMEM116, LAG3, YPEL3, VPS52, MIR492, KLHL10, CD14, PNPLA1, POGLUT3, REG1A, ZNF667, CLDND1, SLC39A13, SPMIP2, BTAF1, MIR221, AFAP1, KLF2, C1S, VAMP3, AIMP1,
DHX30, VAV1, NLRX1, MOV10L1, FAM3C, TMEM108, EPPIN, NANP, ASIC5, CDADC1, C1QTNF9, DSEL, MYO5B, DUSP7, MTHFD2L, C8orf33, BTN3A3, TNFAIP6, SPATA21, GDAP1L1, MIR548O, STAG1, APC2, SLX4IP, RSL24D1

Screen: Cell-essential genes and growth restrictive genes in A-549
KO of genes with a negative score results in depletion, while a positive score indicated enrichment
Cells: A-549 (Non-Small Cell Lung Adenocarcinoma Cell Line)
Setup: Timecourse, 14 Days
Phenotype: cell proliferation
